AD-51-SS86_0.01uM
Homo sapiens, Harmonizome dataset NIBR DRUG-seq U2OS MoA Box Gene Expression Profiles

Dose=0.01uM, Ack1 inhibitor 37, ACK tyrosine kinase inhibitor targeting TNK2 (Novartis, 11684994)

Link: https://pubchem.ncbi.nlm.nih.gov/compound/11684994
Set type: drug perturbation
Association: gene-drug perturbation associations by differential expression of gene following drug perturbation
Measurement: gene expression by RNA-seq

Increased expression (3):
RPS16, TMSB10, RPS18

Decreased expression (4):
WDR24, NCAPH, B4GALT1, MICAL2
